Gene set: STK17A knockdown 96h HEPG2
Species: Homo sapiens
Database: Enrichr library L1000 Kinase and GPCR Perturbations
Set type: genes differentially expressed after knockdown, knockout, mutation or overexpression of the named gene
Resource: https://clue.io/

Up-regulated or higher (300):
ACSBG1, ACSL6, ADAMTSL4, ADGRE3, ADRA1A, AKIRIN2-AS1, ALK, ALOXE3, ANGEL1, AOC4P, AP4E1, APBA1, APC, AQR, ARID4A, ARSF, ASAP1-IT1, ASIC2, ATP4A, ATP4B, AVPR2, B4GALT7, BBS10, BRD7P3, BRF1,
BRSK2, BTN2A3P, BTRC, C5AR2, C9ORF38, CADPS, CCDC33, CD22, CDH9, CDK5R1, CFAP43, CHRNE, CHST8, CIAO3, CLPS, CLPX, CMKLR1, CNKSR2, CNOT8, CPA2, CPLX2, CPNE7, CREB1, CRYBA2, CTAGE1,
CYP19A1, CYP7B1, CYRIB, DAB1, DCAF4, DDX49, DELEC1, DGCR8, DMWD, DNAH2, DNAJC28, DNASE1L2, DOC2A, DPY19L1P1, DRICH1, DYM, EPHA5, EPHB4, EPM2A, ETFB, EXOG, EXTL1, FAF2, FGF12, FGF21,
FLJ20712, FNDC4, FOXO4, FURIN, FUT9, GCM1, GDNF, GID4, GJA9, GLP2R, GNL3LP1, GOLGA6A, GOLGA8G, GPATCH3, GPLD1, GPR173, GPR37L1, GPR85, GRIK1, GRIN2B, GRIP1, GRM7, GRM8, GSK3A, GSTCD,
H1-6, H2AC15, HAAO, HAUS3, HAUS6, HCRT, HEATR6, HECW1, HERC4, HEXA-AS1, HMHB1, HOXD9, HRH2, HRH4, HUNK, ID2B, IDUA, IFNA10, IFNA2, IFNW1, IGH, IGLV6-57, IL17A, JAK3, KCNJ5,
KCNJ6, KCNV1, KDM4C, KIAA0087, KIAA0319, KIR2DL1, KLHL25, KLHL28, KLHL29, KNL1, KPTN, KRR1, KRT19P2, KRTAP1-1, KRTAP4-7, LAMA1, LILRA5, LIN37, LINC00260, LINC03124, LOC100507009, LOC100508797, LOC730227, LZTR1, MAGIX,
MAML1, MAP2K5, MAP3K13, MAU2, MCF2, MCF2L2, MED9, MLL4, MOGS, MORF4L1, MPPED1, MTMR8, MTRF1L, MYCNOS, MYEF2, MYF5, MYNN, N4BP2L2-IT2, NDUFAF7, NENF, NEUROD2, NFYB, NKAIN1, NME1, NOL11,
NOX3, NPY2R, NRCAM, OCRL, OR2B2, OR2H2, OR2J2, OR7C1, OR7E24, PAPOLG, PAX3, PCDHA2, PCDHB1, PCDHGA3, PCDHGB6, PDE6G, PDE7B, PHF24, PHLPP1, PIGH, PKLR, PPARA, PPFIA3, PPM1E, PRKAR1B,
PRR14L, PRX, PSG7, PTGS2, PTRH2, PURG, PVT1, QTMAN, RABEP2, RACK1, RAPGEF2, RAPSN, RASGRF1, RBM12, RDH14, REPS1, RFC1, RGS7, RGSL1, RPL18, RPL23AP53, RPL4, RPL6, RPL7, RPS2,
SARDH, SAYSD1, SCN10A, SDHAF1, SEC14L4, SH2D3C, SIRT2, SIRT4, SKIL, SLC13A1, SLC24A2, SLC25A14, SLC45A2, SLC5A4, SLC6A13, SLC6A2, SNCA, SNTG2, SOX10, SPACA1, SQSTM1, STK38, SUPT7L, SYP, TACO1,
TAF1, TAF6L, TAOK2, TAPT1, TAS2R14, TAS2R16, TAS2R7, TBC1D22B, TBKBP1, TBL1Y, TBR1, TBX2, TCL6, TEX14, TEX41, TMEM151B, TMOD2, TNIP2, TNR, TP53AIP1, TRBC2, TREX2, TRGV5, TRMT2A, TRPM3,
TRPV5, UBXN4, URB1, USF2, USP34, WASHC4, WRNIP1, XIAP, XKR8, ZBTB44, ZFYVE9, ZKSCAN8, ZNF135, ZNF154, ZNF155, ZNF208, ZNF224, ZNF337, ZNF362, ZNF446, ZNF460, ZNF471, ZNF549, ZNF695, ZNF696

Down-regulated or lower (300):
PRCP ABCB9 NFYC IKZF4 ADAMTS3 MYH15 CRY2 TK2 OR7E19P TCP10L CABP5 ZNF613 SMAD9 DMAC2L CFAP74 CDC25C DNM1 CNDP2 ZNF174 HTR2C TMEM248 PREX2 MTNR1B PAX9 RPL39
ITGA2B TOX4 LZTS1 CRHR2 H4C6 PIWIL2 KCNK15 CHRNA6 TSKS MRC2 SCN5A GAPDH NAALADL1 F2RL2 POU3F3 ENTPD2 SIGLEC9 DHRS12 NUDT21 BMP8B RAB3D SELP TJP3 OXA1L NR2C2
EBF2 CACNA1I RYR2 ELL CDC73 INSL6 LOC441601 HES2 PANX1 CCDC82 OPA1 SSX3 ZNF132 PWP2 HLA-DRB6 DDX28 DRD2 RIPPLY3 VIPR2 DNAJB12 ARIH2 PDE4A RPS18 DGKQ PMS2P1
DRC11 C2CD5 MTPAP RNF126 ADRB1 PPP1R2C UCP3 ATP2B3 CEP41 RPS29 LGALS1 LOXL3 RPLP1 FOXD2 GP6 PSTPIP1 FAT1 KRT37 GJA3 PPP2R1B TBL2 NAALAD2 GPR3 FAM76A RPL41
TNFRSF10D TAAR5 EXOSC7 NFRKB RPLP0 S100A4 F2RL3 LINC01558 NABP2 PSMA7 MAT2A CYLC2 SOX30 FKBP15 CEND1 RNF31 GAGE1 DUSP7 PSPN TSSK1B TULP2 FAM204A RDH5 ZBTB35 ICAM5
NECTIN1 ARHGAP28 RGS14 HPSE2 MKRN7P SAP30 KIAA0040 GUCA1B PDHA2 RSU1 TEKT2 CREBZF ZNF767P CFAP69 BRAF IKBKB ADISSP SENP2 ARPP19 ATP9B ZNHIT3 KISS1 DNAJC16 BAZ2A ZC2HC1C
CNGB3 MEF2D PRPF4 TNFRSF8 TIAM1 SSTR1 ATP1B4 EXOC6B ACTL7B DRD4 CORT MTHFR CCIN CPT2 HROB EDRF1 MRPS14 ABL2 KIF25-AS1 ICMT FAM90A1 PCYT1B DRD1 AATF SLC19A3
MAP3K12 NUBP1 EEF1G PRSS22 DCAF1 USP2 HRH3 ACVR1B OR11A1 FOXJ3 SMC2 IMMT BICDL1 SIK3 EHMT1 TRPM8 IRGC OPRL1 CCT8L2 CHRM5 ARL4D MLX AGPAT2 ZNF467 ANGPT4
PDZD7 DLAT LOC440792 TMCO1 SPEF1 H4C13 FAM182A ABI2 KCNH4 KHNYN GLI2 GPR6 CYLC1 DEDD MRE11 RUNX2 AFF1 CARD14 EMSY CSF2 RGS9 MYOF RABGGTA DGUOK CFAP46
HEYL FAM182B PRORP FOXE3 NFKB2 PSMD1 EFCAB11 NEDD8 CBL CRYGB SSBP1 GFER TPT1 LTB4R HLCS GJA8 BTG4 SLC5A2 KCNQ4 IFT25 VPS26C INPP5J AFF4 EEF1A1 CD86
C2CD2L TOP3A GHRHR PRDM5 PPIL6 RPS23 RPL23A SLC37A1 INCENP DUSP3 TSSK2 IRF5 PASK PDE1B KCNC2 GIPR PAGE1 GHR PIN1P1 GLE1 POM121L2 PRKACA MCMBP DAP3 KCNIP2
CIDEC APAF1 ATP8B3 SMC5 OTOF HPS1 LMTK2 SSX5 ZNF343 OR3A1 STIM1 MLNR CRYBB2 KDM4D XPA CD300C KCNC4 BMP8A EXOSC2 ATXN8OS HCG9 AKAP8 HSD17B3 ETV6 FSHB
